LJP005 BT20 24H-tozasertib-10
Homo sapiens, Enrichr library LINCS L1000 Chem Pert

Set type: genes differentially expressed after treatment with a drug or compound
Resource: https://clue.io/

Up-regulated or higher (15):
ADO, AURKA, CKAP2, CXCL3, EIF1AY, KDM5D, KIF20A, NAT1, PLK1, PNKP, RGS1, SFTPA2, SPINK1, TWIST1, UCHL1

Down-regulated or lower (35):
- ANXA3 (annexin A3)
- KLK5 (kallikrein related peptidase 5)
- PALLD (palladin, cytoskeletal associated protein)
- LAMP1 (lysosome associated membrane protein 1)
- ASAP2 (ArfGAP with SH3 domain, ankyrin repeat and PH domain 2)
- OAT (ornithine aminotransferase)
- KLK10 (kallikrein related peptidase 10)
- KLK6 (kallikrein related peptidase 6)
- EIF5A (eukaryotic translation initiation factor 5A)
- SHC1 (SHC adaptor protein 1)
- ITM2A (integral membrane protein 2A)
- PRSS23 (serine protease 23)
- CLCA2 (chloride channel accessory 2)
- ACTN1 (actinin alpha 1)
- TM4SF1 (transmembrane 4 L six family member 1)
- DLC1 (DLC1 Rho GTPase activating protein)
- F2RL1 (F2R like trypsin receptor 1)
- SAMD4A (sterile alpha motif domain containing 4A)
- SLC39A4 (solute carrier family 39 member 4)
- KLF11 (KLF transcription factor 11)
- CD44 (CD44 molecule (IN blood group))
- CDC45 (cell division cycle 45)
- NFIB (nuclear factor I B)
- KRT6B (keratin 6B)
- SVIL (supervillin)
- MACF1 (microtubule actin crosslinking factor 1)
- TFRC (transferrin receptor)
- PALMD (palmdelphin)
- VCL (vinculin)
- CSRP1 (cysteine and glycine rich protein 1)
- TGFBR2 (transforming growth factor beta receptor 2)
- SERPINA1 (serpin family A member 1)
- KLK11 (kallikrein related peptidase 11)
- TPM1 (tropomyosin 1)
- SLC29A1 (solute carrier family 29 member 1 (Augustine blood group))
